CPC006 AGS 6H-BRD-K12762134-11.1
Homo sapiens, Enrichr library LINCS L1000 Chem Pert

Set type: genes differentially expressed after treatment with a drug or compound
Resource: https://clue.io/

Up-regulated or higher (91):
AASS, AAK1, INTS9, TBC1D1, ORC1, LEPR, RPS6KB1, RPAP1, LGR5, TJP1, CRB1, KRT31, PSMD10, ANK1, ASMT, CDK10, ITGA4, SRCAP, MEP1B, MTCL1, ARFGAP1, PRPF18, IL16, RABEPK, KCNK5,
DNAH3, HDC, CDX1, MRPL15, KANSL2, AMDHD2, ADGRG1, MDN1, COL4A3, ATP6V0E1, LHCGR, LOC100508797, NOX1, SYNRG, CHP2, CDC42EP4, ENDOU, LILRA5, CLIC4, TAF4, AOX1, PARM1, DNAAF11, SEC23A, BMP7,
PRR14, KRT5, IGHM, ABI2, GALNT10, ITGA8, ALG8, NUBP2, NRP2, PTMA, GABRR2, HDGFL3, INF2, ALMS1, DPF2, STK38, ATP2C1, DKFZP434A062, P2RY2, ABR, GNAT1, IGF1R, BABAM2, PGAM1, ARMH3,
HAB1, OSBPL7, DNMT3A, MAPKAP1, RAB11FIP2, AP1S1, INO80B, CPSF4, NOP16, IFT122, XPNPEP2, HGD, CSK, APOOL, DEPTOR, ERLIN1

Down-regulated or lower (81):
ABCA2, ABCD1, ABHD2, ACAA2, ACO2, ACRV1, ADCK2, ADCY2, AHNAK, AK2, ALDH18A1, ANXA2, API5, ARMCX6, ARRB2, ATF7IP, ATP13A1, ATP2C1, BCAN, BOP1, BPESC1, CACNA1I, CALU, CCPG1, CD24,
CDH16, CEACAM5, CENPS, CHD7, CHRD, CLN5, CLXN, COMT, COPZ1, CORO1A, COX5A, CPSF1, CTDP1, CTDSP1, DCAF11, DHRS2, DNPH1, DOK4, DPY19L2P2, DYNC2LI1, EMC8, EPB41L1, EXO5, FGF5, FOXJ3,
GATA2, GPATCH8, GRM8, GULP1, HCG4, HFE, HLA-DMA, HSPA8, HTRA1, ICMT, IGFBP1, IGFBP2, IGFBP3, KNOP1, LAMB4, LINC00574, LOC644450, MAP3K4, NFKBIE, NOS3, NOX4, NOX5, OPRM1, PDIA6, RREB1,
RRP1B, RUSF1, SLC26A1, TIPARP, TMT1A, ZMIZ1
